# AGAP4

Organism: Homo sapiens
Source: Harmonizome dataset CM4AI KOLF21J CRISPRi Gene Perturbation Atlas
Set type: gene perturbation
Association: gene-gene perturbation associations by differential expression of gene A following perturbation of gene B
Measurement: gene expression by RNA-seq

ArfGAP with GTPase domain, ankyrin repeat and PH domain 4.  (NCBI Entrez Gene Database, 119016)

Increased expression (240):
CLDN2, CLDN16, GPR35, ASB4, CLEC4D, TAF7L, SLC6A2, TPSB2, AMER2, MC5R, SYCP2, PLCXD3, APOBEC4, MIA, RAD51AP2, CPO, PMP2, LHX2, CDH22, CCNI2, IZUMO4, FGF6, H4C15, ALDH8A1, CYP4B1,
OR5P3, ENPP7, SIX2, SLC22A10, ANKRD34A, IYD, SFTPB, MAGEB2, PRB4, KCNE4, KHDC3L, NKX2-2, OR5H6, SOWAHB, TMEM217, CD93, OR11H4, TEX13B, PCDHB6, HORMAD1, TNFSF15, SCNN1G, OLIG3, SIRPB1, CDKN2B,
TXNDC8, TMEM176A, SSTR5, TAL2, KCNMB1, CARTPT, SLC5A1, IGFL2, GNLY, IKBKB, CABP4, HSD3B2, COXFA4L2, ASDURF, STING1, GNGT2, SULT1B1, HAO2, ST6GALNAC2, MGAT4D, KRT86, FMOD, C20orf202, TMEM275, VXN,
FAM90A11, PNMA6F, SPDYE8, LINC02268, SRARP, SERTM2, H2AC19, CFAP107, CFAP206, H2BC3, ADRB1, OR1C1, BDKRB1, GSC, GJD2, PIWIL1, MYH13, TPTE, AWAT2, CATSPER3, LDHAL6B, CBLN3, MEOX1, TACR2, SASH3,
XKR3, GPR37L1, ZNF705A, PRDM7, NDP, SOAT2, GPR85, MFRP, OOSP1, IL1R2, PTGDR2, DMRTB1, CST7, SERPINB11, AQP8, DEFB107B, NOX1, SCML4, AGXT2, LMOD3, C18orf63, DYDC1, POTEF, ABCA10, ACSM1,
CALML6, CYBB, PLA2G4D, ZSCAN4, EDN2, ISL2, COMP, GPR142, LAMB3, ADAM18, CSHL1, TMEM255A, GCNT3, OR52N4, FOXS1, FAIM2, LEUTX, CT55, CATIP, EGR3, HLA-DQA1, TG, ZC3H12D, B4GALNT2, CTSE,
CHRM4, DEFB134, HMX1, CLEC2A, C10orf90, FOXG1, MROH2A, OR4M2, DUOXA1, SYTL4, OR10G4, LGALS12, SDSL, PRSS21, ABCA4, NMUR2, IL18R1, GPBAR1, GCM2, CHAD, OPRK1, FAM240C, SACK1A, TFG, ERAS,
PHC1, KPNA1, PTBP2, SYNE1, KCTD4, TOX3, RAP2A, CDKL1, ARID4A, FOXRED2, ADAM10, PLOD3, ZNF121, FAM20B, PSTPIP2, NUP54, ABCF3, RAC3, KIAA0825, DYNLT5, SLC25A11, RAB14, CAND1, LMAN2L, KY,
SMIM17, RBBP8NL, ASB2, TMEM179, PIH1D2, KCNF1, GPR146, ARG1, S100Z, C8orf82, EIF4E2, IPMK, DIP2C, EFCAB3, ZBTB33, DENND1A, MED14, TAPT1, GPC6, ALG12, RHEX, PRPSAP1, ALDH9A1, ZNF221, KLHL42,
IPO7, RHEBL1, KAT6B, TRPV4, MMP14, DUS4L, CEP135, ELK4, SENP6, UBE2K, CSPP1, PRKAB2, ZNF644, MAP3K12, ARHGAP35

Decreased expression (114):
- SMIM41 (small integral membrane protein 41)
- HSPB2 (heat shock protein family B (small) member 2)
- MAMLD1 (mastermind like domain containing 1)
- PSPN (persephin)
- DUSP8 (dual specificity phosphatase 8)
- PHF24 (PHD finger protein 24)
- RAMACL (RNA guanine-7 methyltransferase activating subunit like)
- CCNB3 (cyclin B3)
- ZMYND15 (zinc finger MYND-type containing 15)
- CCDC154 (coiled-coil domain containing 154)
- FNDC8 (fibronectin type III domain containing 8)
- BRDT (bromodomain testis associated)
- SLC25A41 (solute carrier family 25 member 41)
- THRSP (thyroid hormone responsive)
- TTC36 (tetratricopeptide repeat domain 36)
- SAP25 (Sin3A associated protein 25)
- C2orf80 (chromosome 2 open reading frame 80)
- GRM2 (glutamate metabotropic receptor 2)
- FAM161B (FAM161 centrosomal protein B)
- SLC22A6 (solute carrier family 22 member 6)
- NPIPA2 (nuclear pore complex interacting protein family member A2)
- C5AR1 (complement C5a receptor 1)
- APLNR (apelin receptor)
- NYAP2 (neuronal tyrosine-phosphorylated phosphoinositide-3-kinase adaptor 2)
- CFAP97D1 (CFAP97 domain containing 1)
- TMEM121B (transmembrane protein 121B)
- ITGAM (integrin subunit alpha M)
- EIF2S3B (eukaryotic translation initiation factor 2 subunit gamma B)
- SVOP (SV2 related protein)
- LRRN4CL (LRRN4 C-terminal like)
- MTUS1 (microtubule associated scaffold protein 1)
- ISLR (immunoglobulin superfamily containing leucine rich repeat)
- BLNK (B cell linker)
- PSKH2 (protein serine kinase H2)
- HLF (HLF transcription factor, PAR bZIP family member)
- NIPAL4 (NIPA like domain containing 4)
- SLC6A18 (solute carrier family 6 member 18)
- AGTR1 (angiotensin II receptor type 1)
- CXCR6 (C-X-C motif chemokine receptor 6)
- SMIM43 (small integral membrane protein 43)
- PSD3 (pleckstrin and Sec7 domain containing 3)
- SAP30 (Sin3A associated protein 30)
- SUSD4 (sushi domain containing 4)
- ARSJ (arylsulfatase family member J)
- CSNK1E (casein kinase 1 epsilon)
- GINM1 (glycosylated integral membrane protein 1)
- INIP (INTS3 and NABP interacting protein)
- ETS2 (ETS proto-oncogene 2, transcription factor)
- SHISA7 (shisa family member 7)
- LAMA4 (laminin subunit alpha 4)
- NOTO (notochord homeobox)
- POMC (proopiomelanocortin)
- P2RX7 (purinergic receptor P2X 7)
- USP27X (ubiquitin specific peptidase 27 X-linked)
- IFITM10 (interferon induced transmembrane protein 10)
- MYO5B (myosin VB)
- LMBRD2 (LMBR1 domain containing 2)
- PDLIM1 (PDZ and LIM domain 1)
- ARMC12 (armadillo repeat containing 12)
- SLC51B (SLC51 subunit beta)
- RSL24D1 (ribosomal L24 domain containing 1)
- GRM8 (glutamate metabotropic receptor 8)
- KMO (kynurenine 3-monooxygenase)
- ZC3H11C (zinc finger CCCH-type containing 11C)
- ZNF711 (ZFX family zinc finger ZNF711)
- FAM90A1 (family with sequence similarity 90 member A1)
- CTXND1 (cortexin domain containing 1)
- NPIPB7 (nuclear pore complex interacting protein family member B7)
- UBTF (upstream binding transcription factor)
- GPRC5D (G protein-coupled receptor class C group 5 member D)
- LINC02762 (long independently transcribed non-coding RNA 2762)
- HESX1 (HESX homeobox 1)
- PLEKHA5 (pleckstrin homology domain containing A5)
- CA7 (carbonic anhydrase 7)
- DNASE1 (deoxyribonuclease 1)
- SPCS3 (signal peptidase complex subunit 3)
- HMGCL (3-hydroxy-3-methylglutaryl-CoA lyase)
- CDC50A (cell division cycle 50 P4-ATPase accessory subunit A)
- ILRUN (inflammation and lipid regulator with UBA-like and NBR1-like domains)
- HNRNPU (heterogeneous nuclear ribonucleoprotein U)
- GJA5 (gap junction protein alpha 5)
- CCDC170 (coiled-coil domain containing 170)
- TMC4 (transmembrane channel like 4)
- CDC37L1 (cell division cycle 37 like 1, HSP90 cochaperone)
- ASB8 (ankyrin repeat and SOCS box containing 8)
- TMA16 (translation machinery associated 16 homolog)
- SMIM10 (small integral membrane protein 10)
- NAPRT (nicotinate phosphoribosyltransferase)
- KCTD13 (potassium channel tetramerization domain containing 13)
- USP38 (ubiquitin specific peptidase 38)
- CCDC167 (coiled-coil domain containing 167)
- COL9A3 (collagen type IX alpha 3 chain)
- ZNF200 (zinc finger protein 200)
- EPPK1 (epiplakin 1)
- ZNF529 (zinc finger protein 529)
- CORO1A (coronin 1A)
- TMED4 (transmembrane p24 trafficking protein 4)
- TRAPPC11 (trafficking protein particle complex subunit 11)
- MCM9 (minichromosome maintenance 9 homologous recombination repair factor)
- SLC33A2 (solute carrier family 33 member 2)
- PLAAT3 (phospholipase A and acyltransferase 3)
- CYLD (CYLD lysine 63 deubiquitinase)
- RNF149 (ring finger protein 149)
- ZNF215 (zinc finger protein 215)
- AKAP8 (A-kinase anchoring protein 8)
- NTSR1 (neurotensin receptor 1)
- CENATAC (centrosomal AT-AC splicing factor)
- RUSC2 (RUN and SH3 domain containing 2)
- IL4I1 (interleukin 4 induced 1)
- C5orf22 (chromosome 5 open reading frame 22)
- RBBP9 (RB binding protein 9, serine hydrolase)
- MSR1 (macrophage scavenger receptor 1)
- AGPS (alkylglycerone phosphate synthase)
- EDF1 (endothelial differentiation related factor 1)
